Organism: Homo sapiens
Source: Enrichr library LINCS L1000 Chem Pert
Set type: genes differentially expressed after treatment with a drug or compound
Resource: https://clue.io/

Up-regulated or higher (48):
AAK1, ADH5, ALDH9A1, ALDOA, BRCA2, C5, CBLL1, CCNB2, CDC42EP1, CDHR1, CEP104, CFHR4, CLEC1B, CLEC2B, CLTA, CMAS, COX7C, CPA2, CRTC3, CRY2, CYBB, DCAF11, DNTTIP2, EIF4B, ENSA,
ERAP1, ERLIN1, GPAA1, HHEX, HSPA13, ID4, IDH2, IMPG1, KAT8, KIR3DL1, LAMP2, LMF2, MVB12B, NUP62, PRLH, PSORS1C2, PYCR1, SMYD3, SNHG20, STX1A, TGFBR2, VAT1, ZNF407

Down-regulated or lower (36):
- ARHGAP25 (Rho GTPase activating protein 25)
- ATF5 (activating transcription factor 5)
- CCDC33 (coiled-coil domain containing 33)
- CDK10 (cyclin dependent kinase 10)
- CCDC40 (coiled-coil domain 40 molecular ruler complex subunit)
- ATP2B1 (ATPase plasma membrane Ca2+ transporting 1)
- C1orf35 (chromosome 1 open reading frame 35)
- DR1 (down-regulator of transcription 1)
- CCDC25 (coiled-coil domain containing 25)
- PDE4DIP (phosphodiesterase 4D interacting protein)
- CCL18 (C-C motif chemokine ligand 18)
- ACSBG1 (acyl-CoA synthetase bubblegum family member 1)
- HADH (hydroxyacyl-CoA dehydrogenase)
- CPOX (coproporphyrinogen oxidase)
- DLEC1 (DLEC1 cilia and flagella associated protein)
- BCL2L10 (BCL2 like 10)
- DCP1A (decapping mRNA 1A)
- ALDH3A2 (aldehyde dehydrogenase 3 family member A2)
- ALOX5AP (arachidonate 5-lipoxygenase activating protein)
- CPNE3 (copine 3)
- IL27RA (interleukin 27 receptor subunit alpha)
- CEP57 (centrosomal protein 57)
- ADA (adenosine deaminase)
- CACNB1 (calcium voltage-gated channel auxiliary subunit beta 1)
- ECEL1 (endothelin converting enzyme like 1)
- APBA1 (amyloid beta precursor protein binding family A member 1)
- IL13RA1 (interleukin 13 receptor subunit alpha 1)
- GINS2 (GINS complex subunit 2)
- AP1M2 (adaptor related protein complex 1 subunit mu 2)
- CCHCR1 (coiled-coil alpha-helical rod protein 1)
- CEP85 (centrosomal protein 85)
- CMPK1 (cytidine/uridine monophosphate kinase 1)
- CARTPT (CART prepropeptide)
- HLA-DRA (major histocompatibility complex, class II, DR alpha)
- IGFBP1 (insulin like growth factor binding protein 1)
- APOE (apolipoprotein E)

Gene list: CPC019 HEPG2 6H-BRD-K04695623-10.0
